Organism: Homo sapiens
Source: Enrichr library LINCS L1000 Chem Pert
Set type: genes differentially expressed after treatment with a drug or compound
Resource: https://clue.io/

Up-regulated or higher (67):
- CTSL (cathepsin L)
- ALDH2 (aldehyde dehydrogenase 2 family member)
- GLRX (glutaredoxin)
- SQSTM1 (sequestosome 1)
- PPFIBP2 (PPFIB scaffold protein 2)
- FTH1 (ferritin heavy chain 1)
- BTG1 (BTG anti-proliferation factor 1)
- NUPR1 (nuclear protein 1, transcriptional regulator)
- C6orf62 (chromosome 6 open reading frame 62)
- AKR1B1 (aldo-keto reductase family 1 member B)
- S100P (S100 calcium binding protein P)
- PROM1 (prominin 1)
- FOSL1 (FOS like 1, AP-1 transcription factor subunit)
- CP (ceruloplasmin)
- MVP (major vault protein)
- SOX9 (SRY-box transcription factor 9)
- KYNU (kynureninase)
- ZNF91 (zinc finger protein 91)
- TPD52L1 (TPD52 like 1)
- LHFPL2 (LHFPL tetraspan subfamily member 2)
- RARRES1 (retinoic acid receptor responder 1)
- LYZ (lysozyme)
- IGKC (immunoglobulin kappa constant)
- GPX2 (glutathione peroxidase 2)
- ALDH3A1 (aldehyde dehydrogenase 3 family member A1)
- TOB1 (transducer of ERBB2, 1)
- SPOCK1 (SPARC (osteonectin), cwcv and kazal like domains proteoglycan 1)
- PLIN2 (perilipin 2)
- CST1 (cystatin SN)
- VGLL4 (vestigial like family member 4)
- CAPG (capping actin protein, gelsolin like)
- BASP1 (brain abundant membrane attached signal protein 1)
- LAMP2 (lysosome associated membrane protein 2)
- LCN2 (lipocalin 2)
- SLC3A2 (solute carrier family 3 member 2)
- AKR1C3 (aldo-keto reductase family 1 member C3)
- HTATIP2 (HIV-1 Tat interactive protein 2)
- TM4SF1 (transmembrane 4 L six family member 1)
- LTF (lactotransferrin)
- AKR1B10 (aldo-keto reductase family 1 member B10)
- FN1 (fibronectin 1)
- NQO1 (NAD(P)H quinone dehydrogenase 1)
- CTSB (cathepsin B)
- FXYD3 (FXYD domain containing ion transport regulator 3)
- PLPP3 (phospholipid phosphatase 3)
- VEGFC (vascular endothelial growth factor C)
- ASPH (aspartate beta-hydroxylase)
- TXNRD1 (thioredoxin reductase 1)
- RAB4A (RAB4A, member RAS oncogene family)
- ABCA1 (ATP binding cassette subfamily A member 1)
- SRGN (serglycin)
- HMOX1 (heme oxygenase 1)
- SLC7A11 (solute carrier family 7 member 11)
- MAP1B (microtubule associated protein 1B)
- LIMS1 (LIM zinc finger domain containing 1)
- CYP1B1 (cytochrome P450 family 1 subfamily B member 1)
- PDLIM5 (PDZ and LIM domain 5)
- GDF15 (growth differentiation factor 15)
- BIK (BCL2 interacting killer)
- VIM (vimentin)
- VDAC1 (voltage dependent anion channel 1)
- H2BC5 (H2B clustered histone 5)
- CD163 (CD163 molecule)
- IGL (immunoglobulin lambda locus)
- IDH1 (isocitrate dehydrogenase (NADP(+)) 1)
- RAP1GAP (RAP1 GTPase activating protein)
- H2AC6 (H2A clustered histone 6)

Down-regulated or lower (43):
- ITM2C (integral membrane protein 2C)
- FGFR3 (fibroblast growth factor receptor 3)
- NSG1 (neuronal vesicle trafficking associated 1)
- NREP (neuronal regeneration related protein)
- PXMP2 (peroxisomal membrane protein 2)
- TOP2A (DNA topoisomerase II alpha)
- COL6A2 (collagen type VI alpha 2 chain)
- CAV1 (caveolin 1)
- ENPP2 (ectonucleotide pyrophosphatase/phosphodiesterase 2)
- PARP1 (poly(ADP-ribose) polymerase 1)
- MYCBP (MYC binding protein)
- MAGEA12 (MAGE family member A12)
- CHEK1 (checkpoint kinase 1)
- NLGN4X (neuroligin 4 X-linked)
- PPIC (peptidylprolyl isomerase C)
- POLE2 (DNA polymerase epsilon 2, accessory subunit)
- CCNA2 (cyclin A2)
- PCDH7 (protocadherin 7)
- DUT (deoxyuridine triphosphatase)
- DLGAP5 (DLG associated protein 5)
- PGAM1 (phosphoglycerate mutase 1)
- NUCKS1 (nuclear casein kinase and cyclin dependent kinase substrate 1)
- NR2F2 (nuclear receptor subfamily 2 group F member 2)
- CXCL12 (C-X-C motif chemokine ligand 12)
- EZH2 (enhancer of zeste 2 polycomb repressive complex 2 subunit)
- NAT1 (N-acetyltransferase 1)
- TGFBR3 (transforming growth factor beta receptor 3)
- CDK1 (cyclin dependent kinase 1)
- FIS1 (fission, mitochondrial 1)
- NR1H2 (nuclear receptor subfamily 1 group H member 2)
- ADH1B (alcohol dehydrogenase 1B (class I), beta polypeptide)
- HSPB1 (heat shock protein family B (small) member 1)
- IFITM1 (interferon induced transmembrane protein 1)
- FRZB (frizzled related protein)
- CPM (carboxypeptidase M)
- SLC75A1 (solute carrier family 75 member 1)
- TSPAN13 (tetraspanin 13)
- BCHE (butyrylcholinesterase)
- MAL (mal, T cell differentiation protein (MAL blood group))
- CKB (creatine kinase B)
- GPR37 (G protein-coupled receptor 37)
- IFITM2 (interferon induced transmembrane protein 2)
- SYNGR1 (synaptogyrin 1)

Gene set: LJP008 HT29 24H-methylstat-10
